Organism: Homo sapiens
Source: Harmonizome dataset Carcinogenome Chemical Perturbation Carcinogenicity Signatures
Set type: small molecule perturbation
Association: gene-small molecule perturbation associations by differential expression of gene following small molecule perturbation
Measurement: gene expression by L1000 assay

Increased expression (20):
KDM5D EIF1AY DDX3Y GNAI1 USP9Y HBA1 ADAM10 ZFY UTY HBB SH3BP5 FGFR4 DENND2D NOSIP NLGN4Y RPS4Y1 SLC75A1 CCNF SPARC HSD17B11

Decreased expression (20):
- KDM5C (lysine demethylase 5C)
- SMC1A (structural maintenance of chromosomes 1A)
- LOC124905557 (eukaryotic translation initiation factor 1A, X-chromosomal)
- PUDP (pseudouridine 5'-phosphatase)
- NPDC1 (neural proliferation, differentiation and control 1)
- UBA1 (ubiquitin like modifier activating enzyme 1)
- ZRSR2 (zinc finger CCCH-type, RNA binding motif and serine/arginine rich 2)
- KDM6A (lysine demethylase 6A)
- PNPLA4 (patatin like domain 4, phospholipase and triacylglycerol lipase)
- USP9X (ubiquitin specific peptidase 9 X-linked)
- OFD1 (OFD1 centriole and centriolar satellite protein)
- COTL1 (coactosin like F-actin binding protein 1)
- DDX3X (DEAD-box helicase 3 X-linked)
- RAB9A (RAB9A, member RAS oncogene family)
- THAP11 (THAP domain containing 11)
- GPR20 (G protein-coupled receptor 20)
- EIF2S3 (eukaryotic translation initiation factor 2 subunit gamma)
- CDK16 (cyclin dependent kinase 16)
- GTPBP6 (GTP binding protein 6)
- DDAH1 (dimethylarginine dimethylaminohydrolase 1)

Set: CRCGN015_MCF10A.TP53.M_24H:G19
2,4-dinitrotoluene 99.01 um perturbation at 24 h in MCF10A.TP53.M (Carcinogenome)
